Organism: Homo sapiens
Source: Harmonizome dataset Tahoe Therapeutics Tahoe 100M Perturbation Atlas
Set type: drug perturbation
Association: gene-drug perturbation associations by differential expression of gene following drug perturbation
Measurement: gene expression by RNA-seq

Increased expression (100):
- DCBLD2 (discoidin, CUB and LCCL domain containing 2)
- PLOD2 (procollagen-lysine,2-oxoglutarate 5-dioxygenase 2)
- GBE1 (1,4-alpha-glucan branching enzyme 1)
- NDRG1 (N-myc downstream regulated 1)
- CD44 (CD44 molecule (IN blood group))
- CDCP1 (CUB domain containing protein 1)
- UACA (uveal autoantigen with coiled-coil domains and ankyrin repeats)
- GAPDH (glyceraldehyde-3-phosphate dehydrogenase)
- HMGA2 (high mobility group AT-hook 2)
- RFX8 (regulatory factor X8)
- ELL2 (elongation factor for RNA polymerase II 2)
- HSP90AA1 (heat shock protein 90 alpha family class A member 1)
- TUBB6 (tubulin beta 6 class V)
- NAV2 (neuron navigator 2)
- ERRFI1 (ERBB receptor feedback inhibitor 1)
- NAV1 (neuron navigator 1)
- ITGA2 (integrin subunit alpha 2)
- ANKRD12 (ankyrin repeat domain 12)
- AHNAK (AHNAK nucleoprotein)
- ITGA3 (integrin subunit alpha 3)
- PRELID2 (PRELI domain containing 2)
- SEPTIN9 (septin 9)
- FNDC3B (fibronectin type III domain containing 3B)
- TOP2A (DNA topoisomerase II alpha)
- MAP4K4 (mitogen-activated protein kinase kinase kinase kinase 4)
- SERPINE1 (serpin family E member 1)
- PTPN14 (protein tyrosine phosphatase non-receptor type 14)
- VCL (vinculin)
- ZBTB20 (zinc finger and BTB domain containing 20)
- MAP1B (microtubule associated protein 1B)
- KCNMA1 (potassium calcium-activated channel subfamily M alpha 1)
- ASPH (aspartate beta-hydroxylase)
- NGLY1 (N-glycanase 1)
- ASPM (assembly factor for spindle microtubules)
- PITPNC1 (phosphatidylinositol transfer protein cytoplasmic 1)
- ANTXR1 (ANTXR cell adhesion molecule 1)
- SIPA1L3 (signal induced proliferation associated 1 like 3)
- DNMBP (dynamin binding protein)
- ACTN4 (actinin alpha 4)
- DLG1 (discs large MAGUK scaffold protein 1)
- PLAUR (plasminogen activator, urokinase receptor)
- KLF7 (KLF transcription factor 7)
- ENPP1 (ectonucleotide pyrophosphatase/phosphodiesterase 1)
- GLIS3 (GLIS family zinc finger 3)
- CENPF (centromere protein F)
- RRM2 (ribonucleotide reductase regulatory subunit M2)
- TEAD1 (TEA domain transcription factor 1)
- WWOX (WW domain containing oxidoreductase)
- RTN4 (reticulon 4)
- SMYD3 (SET and MYND domain containing 3)
- AGAP1 (ArfGAP with GTPase domain, ankyrin repeat and PH domain 1)
- MT2A (metallothionein 2A)
- BICD1 (BICD cargo adaptor 1)
- PHLDA1 (pleckstrin homology like domain family A member 1)
- PPARD (peroxisome proliferator activated receptor delta)
- ARPC2 (actin related protein 2/3 complex subunit 2)
- IMMP2L (inner mitochondrial membrane peptidase subunit 2)
- VASP (vasodilator stimulated phosphoprotein)
- NALF1 (NALCN channel auxiliary factor 1)
- SGO2 (shugoshin 2)
- RAD51B (RAD51 paralog B)
- TANC2 (tetratricopeptide repeat, ankyrin repeat and coiled-coil containing 2)
- PHC2 (polyhomeotic homolog 2)
- ATXN1 (ataxin 1)
- SPRED1 (sprouty related EVH1 domain containing 1)
- SMC4 (structural maintenance of chromosomes 4)
- SP3 (Sp3 transcription factor)
- CEP192 (centrosomal protein 192)
- WDPCP (WD repeat containing planar cell polarity effector)
- CLIC4 (CLIC family member 4)
- CAPRIN2 (caprin family member 2)
- DST (dystonin)
- NIBAN2 (niban apoptosis regulator 2)
- PDE8A (phosphodiesterase 8A)
- NECTIN2 (nectin cell adhesion molecule 2)
- PRKCA (protein kinase C alpha)
- ETV6 (ETS variant transcription factor 6)
- DUSP6 (dual specificity phosphatase 6)
- HIF1A (hypoxia inducible factor 1 subunit alpha)
- MAGI2 (membrane associated guanylate kinase, WW and PDZ domain containing 2)
- FHIT (fragile histidine triad diadenosine triphosphatase)
- BCAS3 (BCAS3 microtubule associated cell migration factor)
- YWHAZ (tyrosine 3-monooxygenase/tryptophan 5-monooxygenase activation protein zeta)
- TENM2 (teneurin transmembrane protein 2)
- ACTR2 (actin related protein 2)
- TAS2R14 (taste 2 receptor member 14)
- SIPA1L1 (signal induced proliferation associated 1 like 1)
- CHD1L (chromodomain helicase DNA binding protein 1 like)
- ARFGEF3 (ARFGEF family member 3)
- KLF12 (KLF transcription factor 12)
- HNRNPA2B1 (heterogeneous nuclear ribonucleoprotein A2/B1)
- EFNA5 (ephrin A5)
- DIAPH2 (diaphanous related formin 2)
- KPNA4 (karyopherin subunit alpha 4)
- CCDC91 (coiled-coil domain containing 91)
- TGFBR2 (transforming growth factor beta receptor 2)
- MT1X (metallothionein 1X)
- CENPE (centromere protein E)
- LOXL2 (lysyl oxidase like 2)
- SPOCK1 (SPARC (osteonectin), cwcv and kazal like domains proteoglycan 1)

Decreased expression (100):
CXCL8, FN1, HSP90B1, HSP90AB1, FOSB, HSPA5, INHBA, ABL2, IGF2, COL6A1, PABPC1, EGR1, TMSB10, FTL, CDH13, TRIO, RBPJ, NAMPT, GOLGA4, ADM, APBB2, ARIH1, MORF4L2, IGFBP3, FTH1,
IER3, SPARC, VIM, CANX, P4HB, RABGEF1, NPM1, RAB1A, EIF1, BCAT1, SEC31A, RLF, RAI14, LOX, IL1B, RAB2A, RND3, LAMB3, RAB7A, HILPDA, SQSTM1, EEF2, ENO2, PPP1R15A, JUN,
CADM1, BIRC6, HELZ, WSB1, PCBP2, KDM5B, QKI, FOS, HDLBP, RPL12, CLMP, BHLHE40, ZFAND3, SRP54, SEC24A, HERC4, ATP13A3, MCL1, USP36, ANXA1, GOLGB1, PRRC2C, RACK1, MKLN1, FGFR1,
RBM39, NAP1L1, KHDRBS3, ADAMTS6, COPA, PDIA6, CALU, ATP2B1, HNRNPC, FMNL2, GRB10, RB1CC1, RPLP1, LCORL, TGFBI, BRD2, ITGB1, CXCL3, COPB1, RPS19, KDM3A, RPL8, RPLP0, CD109, COL5A1

Gene set: Carbidopa (monohydrate)_HOP62
Carbidopa (monohydrate) perturbation in HOP62 cell line (Tahoe Therapeutics)
